LJP007 A549 24H-AT7867-10
Homo sapiens, Enrichr library LINCS L1000 Chem Pert

Set type: genes differentially expressed after treatment with a drug or compound
Resource: https://clue.io/

Up-regulated or higher (39):
- SLC7A7 (solute carrier family 7 member 7)
- SQLE (squalene epoxidase)
- LPIN1 (lipin 1)
- CST1 (cystatin SN)
- ALDOC (aldolase, fructose-bisphosphate C)
- IDI1 (isopentenyl-diphosphate delta isomerase 1)
- YPEL5 (yippee like 5)
- DUSP4 (dual specificity phosphatase 4)
- SLC2A6 (solute carrier family 2 member 6)
- CYFIP2 (cytoplasmic FMR1 interacting protein 2)
- CTSD (cathepsin D)
- FDFT1 (farnesyl-diphosphate farnesyltransferase 1)
- ARG2 (arginase 2)
- FASN (fatty acid synthase)
- SC5D (sterol-C5-desaturase)
- SULT1C2 (sulfotransferase family 1C member 2)
- HMGCR (3-hydroxy-3-methylglutaryl-CoA reductase)
- RGL2 (ral guanine nucleotide dissociation stimulator like 2)
- RAP1GAP (RAP1 GTPase activating protein)
- DHCR7 (7-dehydrocholesterol reductase)
- ERG28 (ergosterol biosynthesis 28 homolog)
- GRN (granulin precursor)
- LGALS8 (galectin 8)
- MSMO1 (methylsterol monooxygenase 1)
- IDH1 (isocitrate dehydrogenase (NADP(+)) 1)
- MTSS1 (MTSS I-BAR domain containing 1)
- CTSV (cathepsin V)
- FOXO4 (forkhead box O4)
- PTGS2 (prostaglandin-endoperoxide synthase 2)
- FADS1 (fatty acid desaturase 1)
- WDTC1 (WD and tetratricopeptide repeats 1)
- NPC1 (NPC intracellular cholesterol transporter 1)
- CAPG (capping actin protein, gelsolin like)
- TIPARP (TCDD inducible poly(ADP-ribose) polymerase)
- TPP1 (tripeptidyl peptidase 1)
- ELOVL6 (ELOVL fatty acid elongase 6)
- CA12 (carbonic anhydrase 12)
- CD55 (CD55 molecule (Cromer blood group))
- SNCA (synuclein alpha)

Down-regulated or lower (25):
COL3A1, CHI3L2, WWTR1, ATAD2, CDH2, TPX2, IGFBP3, IGFBP7, SMC4, TCF21, CDC25A, EIF5, SRGN, CADM1, HMGB2, KIF14, MELK, ANP32A, SST, JPT1, KRT7, KIF18B, UBE2C, SLC26A3, KIF20A
